BRD-K49553303_-666_HT29_6.0_h_10.0_um
Homo sapiens, Harmonizome dataset LINCS L1000 CMAP Signatures of Differentially Expressed Genes for Small Molecules

Set type: small molecule perturbation
Association: gene-small molecule associations by differential expression of gene following small molecule perturbation
Measurement: gene expression by L1000 assay

Increased expression (40):
RARRES1 NNMT UGDH ACLY HSD17B7 ME1 MSMO1 INSIG1 IL6ST OAT SORD 1060P11.3 HMGCR H1-0 IDI1 TBC1D9 DHCR24 LDLR XBP1 HMGCS1 FADS2 NPY1R GLRX ACSL1 MAP7
NSDHL DNAJB9 FASN ERG28 FDPS CETN2 RDH11 SFRP1 SCD FADS1 HSPA1A SIAH2 LXN PDLIM5 DHCR7

Decreased expression (21):
EGLN3, CLEC2B, PTN, PLEKHM1, SNX7, DLK1, ASCL1, KRT20, CSRP2, INA, CCL4, PTGER4, FEZ1, TOX3, DKK3, CYP4B1, BMP2, CPE, MAPKAPK5, NCAM1, CHEK1
